Organism: Homo sapiens
Source: CM4AI KOLF21J CRISPRi Gene Perturbation Atlas, Harmonizome

Up-regulated genes (244):
ACTR3B, ADAM28, ADAT3, ADGRG3, AFDN, AMBP, APOC4, AQP1, ARAF, ARHGEF9, ARR3, ARSI, ASB4, ASGR2, ATAD3B, AUTS2, AVEN, BACH1, BANF2, BMP15, BSX, C1orf87, C20orf202, C22orf31, C2orf80,
C8orf74, CA7, CAPN14, CASP2, CBX8, CCDC190, CD34, CD48, CDH10, CDKN2A, CDRT15L2, CELA2A, CFAP97D1, CHD9, CHRNA10, CLEC16A, CLEC1A, CLIP4, CLRN1, COL19A1, COL4A5, CORO6, DCAF12L2, DCAF4L1, DCAF8,
DISC1, DMRTA2, DNAI7, DNAJC5G, DOK7, DYNAP, EGR4, EIF2AK4, ELANE, ENTPD3, EPHX4, ERAP2, ERCC6, EVPL, EXOC3L1, FADS3, FAM221B, FAM228A, FAM228B, FEZF2, FGF19, FNDC1, FUBP3, FXYD3, GABRA6,
GADD45B, GALNT15, GAN, GBP6, GC, GCKR, GFOD1, GIMAP2, GJB4, GPR171, GPR52, GZMM, H2AC1, HDX, HECTD1, HIGD1B, HORMAD1, HSD3B7, IFITM10, IL23R, IQCK, ISY1, ITIH4, ITPRIP, KCNF1,
KIF7, KLF4, KLK14, KNG1, LCN12, LENG8, LGALS7B, LIPJ, LRRC15, LRRD1, LSP1, LY6K, LYPD5, LYVE1, MACROH2A2, MAGEB1, MCHR1, MCHR2, MMP17, MMP20, MMP28, MS4A13, MSMP, MSX2, NFE2,
NLRC3, NOLC1, NPY2R, NTS, NUGGC, NUP153, NYX, OR10AG1, OR14A16, OR52A5, OR52E5, OR9H1, OVOL3, OXT, P2RY2, PAPOLB, PATL2, PAX5, PAX7, PCDH12, PCDHB10, PGAM4, PHF24, PHOSPHO1, PIM1,
PKD2L1, PLA2G4E, POU3F2, PPEF2, PPP1R27, PRR15L, PRR18, PSMD10, PSORS1C1, PTGDR, PTGER1, RAB1A, RALGPS2, RASL10A, RBMS2, RHOJ, RIMKLB, RNF113B, RNF41, RSAD2, RTBDN, S100A1, S100A7, SAG, SBSN,
SCAF4, SEC14L3, SEC23A, SGCG, SHOX2, SLC12A3, SLC22A14, SLC22A6, SLC22A7, SLC25A31, SLC2A9, SLC6A12, SLC6A13, SLC6A15, SLC6A2, SLCO2B1, SOX18, SPATA31G1, SPOCD1, SPP2, SPTBN2, SQOR, SRL, ST8SIA4, STBD1,
SUSD6, SYTL2, TACSTD2, TAGAP, TAL2, TBC1D25, TCEA3, TENT5D, TEX19, TEX22, TEX26, TEX48, TGM4, TGM7, TMA7, TMEM121, TMEM267, TMPRSS11A, TMX3, TNFRSF6B, TOP2A, TPGS2, TPTE2, TRPV3, TSLIG3B,
TSPAN16, UBR1, ULBP2, USP12, VCX, WFDC6, WNT4, XPA, YBX2, ZACN, ZBBX, ZC3H7A, ZFAT, ZFC3H1, ZNF320, ZNF335, ZNF446, ZNF497, ZSWIM5

Silenced gene: ATPSCKMT
